# Ixazomib_NCI-H1573

Organism: Homo sapiens
Source: Harmonizome dataset Tahoe Therapeutics Tahoe 100M Perturbation Atlas
Set type: drug perturbation
Association: gene-drug perturbation associations by differential expression of gene following drug perturbation
Measurement: gene expression by RNA-seq

Ixazomib perturbation in NCI-H1573 cell line (Tahoe Therapeutics)

Increased expression (100):
SPAG9, ERO1A, FAM13A, MCL1, PHLDA1, ELL2, RBPJ, TOP1, SLTM, NAMPT, RUNX1, ARIH1, FHIP1A, KMT2E, HSP90B1, AGO2, PABPC1, ARRDC3, CEMIP, HIVEP2, NDRG1, PCBP2, MT2A, KCNMA1, GSK3B,
UBA6, DSCAM, HELZ, UVRAG, RAB7A, RICTOR, P4HA1, DTNA, P4HB, RNMT, HYOU1, BRD2, EEF2, NFKB1, ETS1, PRRC2C, MKI67, TSC22D2, NPTN, CSNK1E, ANKRD37, CAMTA1, HILPDA, USP9X, ZC3H11A,
ADAM17, TBC1D22A, WDR45B, INTS6, TMEM165, OGA, SMG1, FTH1, MYH9, UBC, BNIP3L, HOOK2, MAP7, ATP13A3, NGLY1, ADAM9, MCTP1, CYLD, ABTB2, MORF4L2, CSNK1A1, DNAJC3, RNF145, PPP1R15A, NFKBIA,
PITPNC1, APLP2, WASF2, ARID2, HBP1, OGT, NFAT5, GPATCH2L, AP1G1, UBE2D3, PUM2, USP34, KDM6A, CNOT1, ECT2, PER1, SRP54, YTHDC1, CXCL8, ANKRD11, BMP6, PTPRJ, LRCH3, HNRNPU, ABLIM1

Decreased expression (100):
- ASPH (aspartate beta-hydroxylase)
- TXNRD1 (thioredoxin reductase 1)
- CEACAM6 (CEA cell adhesion molecule 6)
- CEACAM5 (CEA cell adhesion molecule 5)
- CAV1 (caveolin 1)
- TMSB10 (thymosin beta 10)
- EFNA5 (ephrin A5)
- EGFR (epidermal growth factor receptor)
- PTPRM (protein tyrosine phosphatase receptor type M)
- AKR1C1 (aldo-keto reductase family 1 member C1)
- ACTG1 (actin gamma 1)
- LRP1B (LDL receptor related protein 1B)
- LAMC2 (laminin subunit gamma 2)
- ZMYND8 (zinc finger MYND-type containing 8)
- THSD4 (thrombospondin type 1 domain containing 4)
- IGFBP5 (insulin like growth factor binding protein 5)
- PDE4D (phosphodiesterase 4D)
- CYP24A1 (cytochrome P450 family 24 subfamily A member 1)
- LMO7 (LIM domain 7)
- GPRC5A (G protein-coupled receptor class C group 5 member A)
- AHNAK (AHNAK nucleoprotein)
- CST3 (cystatin C)
- OSMR (oncostatin M receptor)
- KRT7 (keratin 7)
- SCD (stearoyl-CoA desaturase)
- CCND1 (cyclin D1)
- KRT18 (keratin 18)
- CD55 (CD55 molecule (Cromer blood group))
- MYL12A (myosin light chain 12A)
- DSPP (dentin sialophosphoprotein)
- PATJ (PATJ crumbs cell polarity complex component)
- MAML3 (mastermind like transcriptional coactivator 3)
- LPP (LIM domain containing preferred translocation partner in lipoma)
- RPS3 (ribosomal protein S3)
- AGAP1 (ArfGAP with GTPase domain, ankyrin repeat and PH domain 1)
- ENO1 (enolase 1)
- TNS3 (tensin 3)
- AGR2 (anterior gradient 2, protein disulphide isomerase family member)
- LDHA (lactate dehydrogenase A)
- CTNND1 (catenin delta 1)
- RAB10 (RAB10, member RAS oncogene family)
- CCSER1 (coiled-coil serine rich protein 1)
- TMTC2 (transmembrane O-mannosyltransferase targeting cadherins 2)
- RAB27B (RAB27B, member RAS oncogene family)
- RPL37A (ribosomal protein L37a)
- ANXA2 (annexin A2)
- PARP14 (poly(ADP-ribose) polymerase family member 14)
- KRT19 (keratin 19)
- SLC38A1 (solute carrier family 38 member 1)
- FOXP1 (forkhead box P1)
- TRIM56 (tripartite motif containing 56)
- NAALADL2 (N-acetylated alpha-linked acidic dipeptidase like 2)
- RPS27A (ribosomal protein S27a)
- LGALS12 (galectin 12)
- S100A10 (S100 calcium binding protein A10)
- ACSL3 (acyl-CoA synthetase long chain family member 3)
- PRDX1 (peroxiredoxin 1)
- ATP1B1 (ATPase Na+/K+ transporting subunit beta 1)
- LIMCH1 (LIM and calponin homology domains 1)
- NRIP1 (nuclear receptor interacting protein 1)
- EGR1 (early growth response 1)
- BMP7 (bone morphogenetic protein 7)
- CPE (carboxypeptidase E)
- GNPDA1 (glucosamine-6-phosphate deaminase 1)
- AHNAK2 (AHNAK nucleoprotein 2)
- LAMA4 (laminin subunit alpha 4)
- PM20D1 (peptidase M20 domain containing 1)
- RPL35A (ribosomal protein L35a)
- NQO1 (NAD(P)H quinone dehydrogenase 1)
- GCLC (glutamate-cysteine ligase catalytic subunit)
- CSGALNACT1 (chondroitin sulfate N-acetylgalactosaminyltransferase 1)
- PLOD2 (procollagen-lysine,2-oxoglutarate 5-dioxygenase 2)
- SLC7A11 (solute carrier family 7 member 11)
- ETV6 (ETS variant transcription factor 6)
- CUX1 (cut like homeobox 1)
- ABCC3 (ATP binding cassette subfamily C member 3)
- GNAS (GNAS complex locus)
- IGFBP3 (insulin like growth factor binding protein 3)
- NCOA7 (nuclear receptor coactivator 7)
- NTN4 (netrin 4)
- YWHAB (tyrosine 3-monooxygenase/tryptophan 5-monooxygenase activation protein beta)
- EIF4G3 (eukaryotic translation initiation factor 4 gamma 3)
- TPT1 (tumor protein, translationally-controlled 1)
- HLA-B (major histocompatibility complex, class I, B)
- PTGS2 (prostaglandin-endoperoxide synthase 2)
- SCEL (sciellin)
- RABGAP1L (RAB GTPase activating protein 1 like)
- RIN2 (Ras and Rab interactor 2)
- ARHGAP32 (Rho GTPase activating protein 32)
- AHR (aryl hydrocarbon receptor)
- PGK1 (phosphoglycerate kinase 1)
- ADGRF1 (adhesion G protein-coupled receptor F1)
- CHML (CHM like Rab escort protein)
- S100A6 (S100 calcium binding protein A6)
- IGF1R (insulin like growth factor 1 receptor)
- NT5C2 (5'-nucleotidase, cytosolic II)
- NCOA3 (nuclear receptor coactivator 3)
- NEBL (nebulette)
- RPS12 (ribosomal protein S12)
- TPM4 (tropomyosin 4)
